Gene set: CPC005 A549 24H-cmpd-1-10.0
Species: Homo sapiens
Database: Enrichr library LINCS L1000 Chem Pert
Set type: genes differentially expressed after treatment with a drug or compound
Resource: https://clue.io/

Up-regulated or higher (103):
- CROCC (ciliary rootlet coiled-coil, rootletin)
- CIZ1 (CDKN1A interacting zinc finger protein 1)
- NPRL3 (NPR3 like, GATOR1 complex subunit)
- CEP104 (centrosomal protein 104)
- ATP6V1C1 (ATPase H+ transporting V1 subunit C1)
- LMO4 (LIM domain only 4)
- NPC1 (NPC intracellular cholesterol transporter 1)
- CD36 (CD36 molecule (CD36 blood group))
- ATXN10 (ataxin 10)
- CLDN7 (claudin 7)
- BCKDK (branched chain keto acid dehydrogenase kinase)
- AGRN (agrin)
- OR2W1 (olfactory receptor family 2 subfamily W member 1)
- BAX (BCL2 associated X, apoptosis regulator)
- ATRAID (all-trans retinoic acid induced differentiation factor)
- ALOX5AP (arachidonate 5-lipoxygenase activating protein)
- P4HA2 (prolyl 4-hydroxylase subunit alpha 2)
- BCR (BCR activator of RhoGEF and GTPase)
- ABI2 (abl interactor 2)
- KIF2C (kinesin family member 2C)
- NR3C1 (nuclear receptor subfamily 3 group C member 1)
- ASMTL-AS1 (ASMTL antisense RNA 1)
- CTSZ (cathepsin Z)
- FOXC2 (forkhead box C2)
- HS2ST1 (heparan sulfate 2-O-sulfotransferase 1)
- CLDN15 (claudin 15)
- HEBP1 (heme binding protein 1)
- CACNG5 (calcium voltage-gated channel auxiliary subunit gamma 5)
- HLF (HLF transcription factor, PAR bZIP family member)
- CYP51A1 (cytochrome P450 family 51 subfamily A member 1)
- STAT1 (signal transducer and activator of transcription 1)
- DUX1 (double homeobox 1)
- CNMD (chondromodulin)
- ATRX (ATRX chromatin remodeler)
- TAF1A (TATA-box binding protein associated factor, RNA polymerase I subunit A)
- AKAP13 (A-kinase anchoring protein 13)
- CCL18 (C-C motif chemokine ligand 18)
- ACTR1A (actin related protein 1A)
- BMP7 (bone morphogenetic protein 7)
- CUEDC1 (CUE domain containing 1)
- BAZ2A (bromodomain adjacent to zinc finger domain 2A)
- HLTF (helicase like transcription factor)
- CCHCR1 (coiled-coil alpha-helical rod protein 1)
- HLA-DOA (major histocompatibility complex, class II, DO alpha)
- ERG (ETS transcription factor ERG)
- ZNF821 (zinc finger protein 821)
- KLHL21 (kelch like family member 21)
- ACAA2 (acetyl-CoA acyltransferase 2)
- C6orf47 (chromosome 6 open reading frame 47)
- BAIAP2 (BAR/IMD domain containing adaptor protein 2)
- HOXA10 (homeobox A10)
- ACSBG1 (acyl-CoA synthetase bubblegum family member 1)
- B3GALT2 (beta-1,3-galactosyltransferase 2)
- ECEL1 (endothelin converting enzyme like 1)
- CRTAP (cartilage associated protein)
- AKR1B1 (aldo-keto reductase family 1 member B)
- EMC7 (ER membrane protein complex subunit 7)
- COPZ1 (coat protein complex I subunit zeta 1)
- ACSL5 (acyl-CoA synthetase long chain family member 5)
- DCAF10 (DDB1 and CUL4 associated factor 10)
- CACNG4 (calcium voltage-gated channel auxiliary subunit gamma 4)
- LINC00574 (long independently transcribed non-coding RNA 574)
- CDK17 (cyclin dependent kinase 17)
- TNFRSF4 (TNF receptor superfamily member 4)
- ARL6IP4 (ARF like GTPase 6 interacting protein 4)
- ALG12 (ALG12 alpha-1,6-mannosyltransferase)
- PRPF18 (pre-mRNA processing factor 18)
- CD84 (CD84 molecule)
- FAM20B (FAM20B glycosaminoglycan xylosylkinase)
- ZNF512B (zinc finger protein 512B)
- PXN (paxillin)
- NUDT9 (nudix hydrolase 9)
- PSMB5 (proteasome 20S subunit beta 5)
- SLC5A6 (solute carrier family 5 member 6)
- SH3BP5 (SH3 domain binding protein 5)
- CDK10 (cyclin dependent kinase 10)
- H2BC4 (H2B clustered histone 4)
- VIPAS39 (VPS33B interacting protein, apical-basolateral polarity regulator, spe-39 homolog)
- GUCY1A1 (guanylate cyclase 1 soluble subunit alpha 1)
- BAHCC1 (BAH domain and coiled-coil containing 1)
- CDC40 (cell division cycle 40)
- HOMER2 (homer scaffold protein 2)
- PPARG (peroxisome proliferator activated receptor gamma)
- CRLF2 (cytokine receptor like factor 2)
- CYLD (CYLD lysine 63 deubiquitinase)
- PIGB (phosphatidylinositol glycan anchor biosynthesis class B)
- EMG1 (EMG1 N1-specific pseudouridine methyltransferase)
- B4GALT1 (beta-1,4-galactosyltransferase 1)
- EDRF1 (erythroid differentiation regulatory factor 1)
- TGFB2 (transforming growth factor beta 2)
- CASP1 (caspase 1)
- SYK (spleen associated tyrosine kinase)
- DLEC1 (DLEC1 cilia and flagella associated protein)
- CCNO (cyclin O)
- COPZ2 (coat protein complex I subunit zeta 2)
- DGCR11 (DiGeorge syndrome critical region gene 11)
- C1orf116 (chromosome 1 open reading frame 116)
- ZNF91 (zinc finger protein 91)
- RAD50 (RAD50 double strand break repair protein)
- AQP1 (aquaporin 1 (Colton blood group))
- CEP76 (centrosomal protein 76)
- ELF5 (E74 like ETS transcription factor 5)
- ZNHIT2 (zinc finger HIT-type containing 2)

Down-regulated or lower (110):
- CASKIN2 (CASK interacting protein 2)
- CALU (calumenin)
- NFIB (nuclear factor I B)
- EMX1 (empty spiracles homeobox 1)
- GFAP (glial fibrillary acidic protein)
- CLEC5A (C-type lectin domain containing 5A)
- ZNF132 (zinc finger protein 132)
- BCL6 (BCL6 transcription repressor)
- DMPK (DM1 protein kinase)
- ATN1 (atrophin 1)
- USP14 (ubiquitin specific peptidase 14)
- GADD45B (growth arrest and DNA damage inducible beta)
- PGM1 (phosphoglucomutase 1)
- ATP2A3 (ATPase sarcoplasmic/endoplasmic reticulum Ca2+ transporting 3)
- ACOX1 (acyl-CoA oxidase 1)
- EFHD1 (EF-hand domain family member D1)
- B3GNT3 (UDP-GlcNAc:betaGal beta-1,3-N-acetylglucosaminyltransferase 3)
- LSR (lipolysis stimulated lipoprotein receptor)
- KIR3DX1 (killer cell immunoglobulin like receptor, three Ig domains X1 (pseudogene))
- BLTP1 (bridge-like lipid transfer protein family member 1)
- DNAJB6 (DnaJ heat shock protein family (Hsp40) member B6)
- FOLH1 (folate hydrolase 1)
- EHMT1 (euchromatic histone lysine methyltransferase 1)
- MYL9 (myosin light chain 9)
- GNA11 (G protein subunit alpha 11)
- GINS2 (GINS complex subunit 2)
- ASGR2 (asialoglycoprotein receptor 2)
- ADCY1 (adenylate cyclase 1)
- CCDC144A (coiled-coil domain containing 144A)
- CEP135 (centrosomal protein 135)
- EP300 (EP300 lysine acetyltransferase)
- MAP2K4 (mitogen-activated protein kinase kinase 4)
- ATF4 (activating transcription factor 4)
- CCL5 (C-C motif chemokine ligand 5)
- KIF14 (kinesin family member 14)
- SNHG20 (small nucleolar RNA host gene 20)
- DUSP3 (dual specificity phosphatase 3)
- LYST (lysosomal trafficking regulator)
- ERGIC3 (ERGIC and golgi 3)
- ADCK2 (aarF domain containing kinase 2)
- NPHP4 (nephrocystin 4)
- GLRX (glutaredoxin)
- CD40 (CD40 molecule)
- CACNA1I (calcium voltage-gated channel subunit alpha1 I)
- GNG5 (G protein subunit gamma 5)
- WASF3 (WASP family member 3)
- MELK (maternal embryonic leucine zipper kinase)
- CLOCK (clock circadian regulator)
- CDK1 (cyclin dependent kinase 1)
- PROS1 (protein S)
- APOA1 (apolipoprotein A1)
- DECR1 (2,4-dienoyl-CoA reductase 1)
- ALDH1A3 (aldehyde dehydrogenase 1 family member A3)
- LRRC41 (leucine rich repeat containing 41)
- DICER1 (dicer 1, ribonuclease III)
- NPM1 (nucleophosmin 1)
- EYA2 (EYA transcriptional coactivator and phosphatase 2)
- CSGALNACT2 (chondroitin sulfate N-acetylgalactosaminyltransferase 2)
- FMR1 (fragile X messenger ribonucleoprotein 1)
- CCL18 (C-C motif chemokine ligand 18)
- CHERP (calcium homeostasis endoplasmic reticulum protein)
- NPR2 (natriuretic peptide receptor 2)
- DKFZP434A062 (uncharacterized LOC26102)
- TAPBPL (TAP binding protein like)
- ARTN (artemin)
- CHN1 (chimerin 1)
- IGSF3 (immunoglobulin superfamily member 3)
- C14orf93 (chromosome 14 open reading frame 93)
- NRP1 (neuropilin 1)
- PLPP3 (phospholipid phosphatase 3)
- BRCA2 (BRCA2 DNA repair associated)
- TDRD3 (tudor domain containing 3)
- PDS5A (PDS5 cohesin associated factor A)
- AKTIP (AKT interacting protein)
- ACTB (actin beta)
- FERMT2 (FERM domain containing kindlin 2)
- FUBP1 (far upstream element binding protein 1)
- LAMA3 (laminin subunit alpha 3)
- IGHA1 (immunoglobulin heavy constant alpha 1)
- COPS8 (COP9 signalosome subunit 8)
- TMEM97 (transmembrane protein 97)
- PSORS1C2 (psoriasis susceptibility 1 candidate 2)
- ARMH3 (armadillo like helical domain containing 3)
- FASTKD5 (FASTK mitochondrial RNA regulator 5)
- AKT1 (AKT serine/threonine kinase 1)
- CLTC (clathrin heavy chain)
- GRK6 (G protein-coupled receptor kinase 6)
- CLN3 (CLN3 lysosomal/endosomal transmembrane protein, battenin)
- APOOL (apolipoprotein O like)
- CWH43 (cell wall biogenesis 43 C-terminal homolog)
- COPS7B (COP9 signalosome subunit 7B)
- NOX5 (NADPH oxidase 5)
- ERG (ETS transcription factor ERG)
- DHX9 (DExH-box helicase 9)
- B3GALT1 (beta-1,3-galactosyltransferase 1)
- PLS1 (plastin 1)
- CDK7 (cyclin dependent kinase 7)
- GFPT1 (glutamine--fructose-6-phosphate transaminase 1)
- ASCL1 (achaete-scute family bHLH transcription factor 1)
- CD81 (CD81 molecule)
- GABBR1 (gamma-aminobutyric acid type B receptor subunit 1)
- CES3 (carboxylesterase 3)
- ANKRD12 (ankyrin repeat domain 12)
- MISP (mitotic spindle positioning)
- AURKA (aurora kinase A)
- CDC16 (cell division cycle 16)
- BNC2 (basonuclin zinc finger protein 2)
- SHB (SH2 domain containing adaptor protein B)
- GPR137 (G protein-coupled receptor 137)
- MAPK9 (mitogen-activated protein kinase 9)
